Ralimetinib dimesylate_MIA PaCa-2
Homo sapiens, Harmonizome dataset Tahoe Therapeutics Tahoe 100M Perturbation Atlas

Ralimetinib dimesylate perturbation in MIA PaCa-2 cell line (Tahoe Therapeutics)

Set type: drug perturbation
Association: gene-drug perturbation associations by differential expression of gene following drug perturbation
Measurement: gene expression by RNA-seq

Increased expression (100):
MT2A, TXNRD1, RPL26, HSP90AA1, RPS12, RPL12, RPS3, RAI1, RPL18, UAP1, ANGPTL4, RPL23, NPM1, RPL36, RPL37A, RPS19, ANXA1, RPL17-C18orf32, ASAP1, MACF1, PLEKHA4, SLC4A7, TMSB10, HSP90AB1, ASAP2,
RPL35, SON, EREG, PHLDB2, USP34, UACA, RPS17, NPAS2, RPL9, HDAC9, RPL19, GBE1, KCNMA1, ARHGAP5, RPL35A, SFPQ, CDK19, KMT2E, YEATS2, YBX3, EIF5B, ZFAND3, PSD3, SLC20A1, DNTTIP1,
PTPN12, PTP4A2, KLF6, YWHAG, EMP1, ARHGAP29, RPS27, TPT1, RB1CC1, RPLP2, RPL7, EHBP1, JMJD1C, CREBRF, OGT, SPIRE1, PRDX1, RBM25, PYGB, SYNCRIP, ATRX, ACBD3, ANP32B, GARS1, SINHCAF,
RTN4, RPS8, PHF21A, SERINC1, GNAI3, ZFC3H1, ANKRD36, ANKRD17, BCKDHB, SMAP1, RPS4X, UBR4, RASAL2, BIRC2, CDV3, DPYSL2, IGF2BP3, ITSN1, UPP1, RABGEF1, ANO6, TIMP1, RPL27, KLC1, CEP170

Decreased expression (100):
GAPDH, POTEF, HSP90B1, VIM, ACTG1, CD44, PTMA, ZDHHC14, SEMA3A, EIF2AK2, MAP1LC3B, CADM2, ERO1A, DPYD, P4HB, UBC, NUCKS1, TSC22D1, HMGA1, PABPC1, LOC112694756, TP63, NFAT5, TMSB4X, CANX,
SPAG9, AHNAK, PARP14, TIMP2, GNPDA1, RNF213, FBXO11, GLG1, IFIH1, WARS1, VCL, DEK, FTH1, CLIP2, APLP2, ECE1, PGK1, YBX1, RAD51B, SERPINA3, JUN, PODXL, EEF2, DDX60L, GCLM,
BICD1, PTK2, LDHA, PDIA6, RIGI, WWTR1, PKM, NDRG1, TAPBP, CENPF, SYNE2, TXNIP, CALR, GNB1, H1-0, WAC, SMCHD1, WDR45B, CYB5B, LPP, RASSF8, TUBB, SP100, RPL8, MLLT10,
PHLDA1, WASF2, HSPA5, EGR1, SCD, WSB1, LMAN1, CNOT1, SMURF2, OPTN, TMEM123, HLA-B, TRIM56, ACTN1, S100A9, SEMA3C, PIK3C2A, RUNX1, ALDH7A1, SERPINE1, TNS3, RAB7A, PARD3, P4HA1, APP
